Balsalazide-1100 mg/kg in Water-Rat-Liver-5d
Rattus norvegicus, Enrichr library DrugMatrix

Set type: genes differentially expressed in rat or human cells and tissues after a compound
Resource: https://ntp.niehs.nih.gov/drugmatrix/

Up-regulated or higher (305):
Rheb, Slc27a2, C4bpa, Gnai3, Hspe1, Ivns1abp, Cebpd, Tmem97, Orm1, Fkbp11, Cmpk1, Gamt, Srsf11, Cdkn1a, Pbld1, Ndel1, Sccpdh, Apoa2, Mfsd2a, Dennd5a, Zfp189, Fth1, Prodh2, Serpina3n, Fasn,
Hadh, Vdac2, Ephx1, Psmb3, Tram1, Parp16, Hypk, Hprt1, Havcr1, Srxn1, Fkbp5, Col4a1, Nr1i2, Eif5, Arf4, Lurap1l, Gspt1, Ggh, Ldhal1, Rcl1, Cxcl1, Nsun2, Bckdk, Atp5mc2, Slc2a5,
Ube2b, Ca3, Per1, Dpyd, Slc22a18, Cbfb, Sec22b, Cpb2, Bkgd, Ndufa5, Gadd45a, Prdx4, Bckdhb, Hmga2, Rpl10, Uso1, Emc3, Clpx, Serp1, Nop58, Pfdn1, Ndufb10, Tmed2, Khk, Slc25a25,
Ctsc, P4hb, Rab11a, Minpp1, Mapk6, Btg2, Sdhb, Nedd4l, Atp5f1c, Timm13, Tnfrsf12a, Myadm, Gclc, Tmem176a, Tm9sf2, F5, Pdcd2, Junb, Sdcbp, Polg2, Pgrmc1, Tacr1, Cops9, Smim7, Col18a1,
Mrps31, Apoo, Ak2, Ywhah, Canx, Gars1, Gar1, Rpl39, Cyp2c22, Tmed9, Sc5d, Tfrc, Samm50, Shmt2, Micos10, H1f0, Pcyt1a, Hrg, Rps17, Nnt, Gsta2, Glod5, Tpm4, Pdlim1, Proc,
Cstb, Cltc, Pcsk6, Alad, Ttn, Mgat4b, Hadhb, C1qbp, Ppa1, Fads2, Abcb11, Ctsh, Rpl10a, Vkorc1, Tmem14c, Itpa, Tmed7, Wbp1l, Decr1, Mtarc1, Ets2, Nherf1, Dstn, Cdh17, Rps11,
Ssr2, Ebpl, Ddx1, Rnf139, Cmbl, Kcnj8, Ahcy, Nme1, Il6r, Calm2, Arl8b, Mgat2, Aox1, Gstm1, Gsta3, Ifrd1, Fmo3, Herpud1, Mif, Rbm39, Prdx1, Nudt4, Cyp2c11, Ece1, Mbl1, Anp32a,
Ccdc47, Smpd1, Ube2g2, Serpina11, Gldc, Myh9, Vtn, Cycs, Pgk1, Arf5, Acta2, Haao, Hspa8, Atad3a, Asgr2, Lrp11, UGT1A6, Ap1ar, Fads1, S100a9, Mrpl53, Rpl12, Chka, Crem, Pdk1,
Nupr1, Rnf8, Cyp7a1, Mrpl17, Acadm, Adh1c, Eif4a1, Sar1b, Slc38a2, Trak2, Atp5f1a, Slc37a4, Rdh16, Rps19, Rapgef5, Rnls, Hmox1, Ndufv2, Zfp354a, RGD1565157, Lrrfip2, Cebpa, Slc3a2, Apoa5, Spcs3,
Hspb8, Ipo7, Pnpla2, Mpnd, Acly, Pklr, Scp2, Pnp, Ppp2ca, Gck, Slc50a1, RGD1563521, Ppcs, Atp5f1d, Fgb, Popdc2, A2m, Tsc22d3, Txn1, RGD1565889, Sds, Acox2, Dazap1, Slc16a1, Retreg1,
Furin, RGD1561181, Atp5mc1, Eif2s1, Serpind1, Pxmp4, Slc2a2, Cdv3l1, Cela1, Cyp51, Tsku, Cldn3, Rps6, Atp1b1, Tat, Azgp1, Bri3, Ctsl, Mat1a, Mrpl16, Me1, Cyp2a2, Rarb, Ldha, Enc1,
Cisd1, Gstt3, Clk4, Suclg1, Bzw1, Comt, Ethe1, Nlgn2, Hmgn1, Bag3, Hmgcr, Rpl23, Psmd5, Echdc1, Tmem256, Mpc1, Stat3, Ugdh, Nsdhl, Tbca, Rps15, Akr1d1, Npm1, Copa, Acaca,
Srsf5, Atp5mc3, Snx5, Cyb5a

Down-regulated or lower (295):
Thada, Nfib, Ddc, Xpo7, Rps8, Pecr, Creld2, Fah, Znrf1, Atp6v1c1, St3gal6, Crot, Kmt2b, Sod1, Eef2, Plk2, Med1, Pah, Pon1, Mrps24, Ssna1, Park7, Psma5, Fabp7, Echdc2,
Sert1, Cul3, Apoc1, Pc, Dcxr, G0s2, Dpm2, Aldh6a1, Psma6, Tyrobp, Spp2, Retsat, Uqcrh, Otc, Mst1, LOC120101643, Serping1, Ca5a, Kynu, Ndufs7, Pttg1ip, Rnase4, C4bpb, Sec11c, Slc25a30,
Abcc6, Avpr1a, Selenop, Asgr1, Gjb1, Swi5, Mpp1, Dnpep, Eef1b2, Alas2, Ei24, Ivd, Papola, Serpina3c, Gls2, Eci3, Nit1, Esd, Itih4, Glul, Urod, Zfand6, Lage3, Sts, Mterf4,
Nlrp6, Kcna2, Glyatl2, Stat2, Acsl4, Selenof, Araf, Cfi, Lipc, Hbs1l, C9, Pts, Id2, Oas1k, Hp, Id3, Tmbim6, Slco2b1, Ccdc126, Rab29, C1h19orf12, Rbm10, Cyp1a2, Stac3, Rrp7a,
Pxmp2, Cd74, Ip6k1, Bola1, Pon2, RGD1309362, Pabir1, Rps3a, Nqo1, Itih3, Map2k5, Alb, Adtrp, Laptm4b, Zfp36l1, Hpn, Agl, Cbs, Slc19a2, Tspan31, Nfe2l2, Foxa2, Hao2, Psma2, Tpcn1,
Cdc42, Vegfa, Dusp2, Srd5a1, Asic3, Stmn1, Sult1a1, Capn15, Acaa2, Cyp2e1, Acads, Ddx6, Faap24, Notch2, Plpp3, Snw1, Serpina3m, Rpl32, Gk, Gstp1, Ces1c, Amacr, Pigr, Helz2, Sptbn1,
Mrpl41, Nr1h3, Anapc5, Cth, Wfdc2, Creg1, Psmb10, Akap4, Rfc1, Abhd2, Fcna, RGD1564906, Clp1, Sdf2l1, Cmtr1, Gucy1b2, Pkig, Aldh3a2, Sult2a1, S100a16, Osgin1, Ak3, Adra2b, Sparc, Cdc50a,
Cavin3, G6pc1, Mgst1, Apoe, Mrps12, Carhsp1, Dram2, Cyp4f6, Banf1, Ftcd, Grhpr, Xylb, Pemt, Hacl1, Pck1, Fetub, Atp6v1a, Dpys, Slc22a7, Ugp2, Pccb, Stmp1, Fabp1, Mrps33, Acsm2,
Perp, Stard10, Gnmt, Marchf6, Acadl, Thap3, Slc6a13, Manf, Cxcl12, Mgat3, Rpl29, Inhbe, Slc40a1, Hibadh, Ndufb8, Nme3, Kank1, Isca2, HSD3B, Cdo1, Slc34a2, Mrps5, Cideb, Lman1, Gc,
Cxxc5, Uqcc2, Tmem50a, Stt3b, Ibsp, Nrep, Depp1, Secisbp2l, Serf2, Tmem205, Coa5, Rcbtb2, Macrod1, Ankrd46, Lhpp, Hsd17b2, Plbd2, Sdc2, Inmt, Psmd4, Rhot1, Prdx2, Abhd14b, Rab38, Pgap6,
Cp, Rpl6, Pdia3, Pacc1, Tubb4b, Rnf10, Hal, Cyp2c6, Fcgrt, Gsap, Fbxo9, Gnpnat1, Smad5, Kmo, Prkd3, C2, Upb1, Hspa5, Ltap1, Mrpl43, Apcs, Mrpl15, Selenbp1, Amfr, Agpat2,
Apoa1, Prph, Mag, Gbe1, Mrps23, Snrnp27, Ang, Mrpl28, Sult1e1, Arg1, Gne, Gadd45gip1, RT1-Da, C1qa, Scn4a, Sorbs2, Baat, Icam1, Akr1c14, Pitpnb
